methotrexate homo sapiens gpl96 gse5118 chdir
Homo sapiens, Enrichr library Drug Perturbations from GEO 2014

Study: GSE5118
Set type: genes differentially expressed after treatment with a drug or compound
Resource: http://www.ncbi.nlm.nih.gov/geo/

Down-regulated or lower (317):
EIF2S3, SLC25A16, SPTBN1, MORF4L2, HNRNPC, IARS1, HNRNPL, DHX15, YWHAZ, ARHGDIB, SLC71A2, EEF2, ATXN10, CALM2, ABCD3, RRM1, SLC7A5, RPS20, ITM2A, HADH, TMBIM6, RHOA, GNAS, RPL3, TMEM97,
QKI, SQLE, CD47, TRIM28, RPS28, RPL13A, TRBC1, DDX21, CLTC, SERINC5, SRSF1, MARS1, YBX1, RPS27, MSN, DIPK1A, NREP, EIF4B, TRIM65, HNRNPA3, BEX3, MCM6, CXCR4, PARK7, PCBP2,
ATF4, HNRNPA2B1, ELAVL1, RTN4, YWHAQ, RHOH, CANX, ZC3H15, NASP, PCLAF, TMX1, KPNA2, PABPC1, HSPD1, TFRC, ENO1, EIF3CL, ARF1, ACTR2, SPTAN1, SLC25A3, CCNI, PTPRO, SNRPB, RPS8,
ALDOA, CALR, ATP5F1B, ADAM10, IDH3B, RBM39, TUBA1C, RPS3, MCM3, NUSAP1, SRRM1, FDFT1, RPL13, EIF3C, RPN2, GLO1, TKT, AARS1, USP1, PTBP1, TUBB, HNRNPU, RPS23, BUB3, GPI,
HSP90AA1, YWHAB, PABPC4, MATR3, SNU13, TPX2, LOC728026, PTTG1, IPO7, ATP5PO, HNRNPA1P10, MACROH2A1, EIF2S2, HMGN2, MCM7, PSMA1, CCT4, WAS, B2M, TOP2A, MCM2, PDE12, STARD7, SLC25A6, CD164,
SERBP1, CTBP1, HNRNPR, ATIC, GARS1, YARS1, VIM, NPM1, SNRPA1, NACA, FANCI, TCEA1, SKP1, PRDX1, KARS1, PDIA6, PRMT1, SRSF4, HNRNPDL, EIF4A2, PAICS, ZNF22, MYC, TPT1, SEPTIN9,
HCG_1749005, ANP32B, PAPSS1, CSNK1A1, ELOVL5, USP7, UBC, HMGA1, RPL7A, FYN, RPS3A, PGAM1, YBX3, BCLAF1, PPIA, ATP2A2, PSMA3, NACA4P, HNRNPAB, LOC642558, SET, RPL15, PSMB1, LDHA, CAPRIN1,
SNRPF, P4HB, RPSA, LOC729998, KPNB1, SRRT, RPL38, UBE2D3, CCND3, SUPT16H, RPL4, NCOA4, RPLP1, ZAP70, RPL37A, RPS10, OSTM1, EEF1G, MRPL3, RPLP0-LIKE, UBA1, HDGF, SRSF3, RPL9, EIF4A1,
TUFM, ARHGDIA, OGT, DDX39B, HNRNPA1, NSD2, RPL39, TMED2, TUBB4B, TOP1, NONO, ALDH1A2, EIF1, KDELR3, CBFB, PTP4A2, HNRNPD, MORF4L1, SNRNP200, GANAB, TUBA1B, NDUFAB1, HNRNPH1, RPS17, ACLY,
TCP1, ST13, H3P6, MKI67, EEF1A1, RPL6, PSAP, RPL27A, ANP32E, GAPDH, RPL13AP5, LCK, KHDRBS1, RPLP0, SRP9, HMGB1, PHB2, LDHB, ADA, HSPA8, NAP1L1, CD81, TNFAIP3, NOP53, ADD3,
RBMX, ACTB, EEF1A1P9, PSMA6, INSIG1, FTL, GNAI3, DDX5, ZWINT, ACTG1, C6orf62, TPI1, SON, TCF7, SFPQ, LEF1, XRCC5, SRSF2, LARP1, GM266, CD99, HNRNPK, FXR1, RPS4X, RPL34,
UBE2S, SUZ12, HSP90AB1, NBPF10, HSP90B1, PTGES3, OLA1, RHEB, SHLD2, CCDC73, H3-3B, UBB, NUCLEOLIN, APEX1, IL2RG, CSE1L, SUMO2, RPL10, RPS6, RPL41, SF3B1, SLC38A2, DKC1, EIF3D, PKM,
SMARCA4, ATP5F1A, PABPC3, IGFBP2, GDI2, NARS1, RAD21, RPS2, TYMS, RPL7AP12, SLC7A1, XRCC6, CRA, PITPNB, SNRPB2, RRM2, PGK1
